1-NAPHTHYLAMINE
Homo sapiens, Enrichr library LINCS L1000 Chem Pert Consensus Sigs

Set type: genes differentially expressed after treatment with a drug or compound
Resource: https://maayanlab.cloud/sigcom-lincs/#/Download

Up-regulated or higher (247):
TNFRSF17, PDGFRL, FAM3C, ARL14, TMC5, IL18, SRPX2, PDGFD, FAP, YTHDC2, FAS, MDFIC, DKK1, CXCL13, LAMA4, TPO, HOXA5, ZNF544, CASD1, SMC1A, CSTA, TCEAL9, HSPA6, SHB, RRM2,
COL6A2, CTSK, ASPN, LAT2, TFPI2, ARMCX2, LGMN, CCN1, BCAS4, SNX7, S100P, PEG10, STK17A, PTGER4, KDELR3, MUC5B, PLCH1, SRPX, GOLM1, GAS1, SDC1, SCGB2A1, GPX2, TBC1D9, TPST1,
PLXNC1, RARRES2, KRT19, GABRP, MYBPC1, MYO6, S100A7, DCK, COG5, INSM1, DPYSL2, NPDC1, RND3, RHOH, AMDHD2, ADH1B, PTPN13, FGB, ALB, PALLD, GSPT2, C1S, WASHC4, GNG11, MMP1,
DIPK1A, RXYLT1, CLEC2B, CD55, SPINK1, EEIG1, GLS, ABCC3, TSPAN13, SGCE, GTPBP8, ALDH2, VPS13C, SULT1C2, CCL19, PLEK2, EFNA5, CD40, CTNND1, SIX2, COL5A1, ALDH1A2, GMDS, LTB, TRAPPC3,
MYOM2, MREG, CXCL8, TM4SF4, CCN2, COL10A1, FABP4, CDK14, ABHD3, PSCA, JMJD6, CTSH, RIPOR2, AKR1B10, SUB1, HPGD, LUM, ADGRG6, HNMT, AIM2, SSR3, PCSK1N, PLAAT3, MARCKS, PPM1B,
GJA1, GAL, PRELID3B, METRN, GPC4, MS4A6A, PXDN, TFAP2C, TFPI, LYPLA1, PTP4A1, GCH1, POSTN, LRRC15, NDN, PPARG, LY96, PDLIM3, GOLGA8A, JCHAIN, FCGBP, AREG, CHMP3, ZNF117, ANXA10,
SERPINB9, PLAC8, PPP1R1A, KDM6A, FBN1, STEAP1, DPYD, TFF2, OLFML3, CD52, MMP11, RBM3, CHAC1, SPINK2, FBXO11, TMEM45A, IGF2BP3, LPAR1, SKAP2, CPVL, EPHA2, LDLR, KHDRBS3, TIMP3, EEF1A2,
ATXN10, GULP1, ADAM12, GEM, PRKAR2B, STK39, POU2AF1, PLPP2, EPCAM, SLC1A1, ISCA1, AMIGO2, TMEM176B, MB, CILP, TCL1A, MS4A1, DUOX2, CXCL9, EXT1, PROM1, LAMB1, MTCL1, SFRP4, CALD1,
CXCL14, NEDD9, CLGN, LGALS4, DNMT3A, IRF8, PFDN4, CLDN4, SERPINF1, CADPS2, GNG10, GCNT3, TXNDC9, CD79B, CD2AP, ARNT2, CD27, NR0B1, RAD23B, MFAP5, ARMCX3, CDH11, MTRR, SVEP1, CKS2,
HSD17B2, THBS2, RHOB, GPRC5A, LCK, PAPSS2, COG7, TFF1, PTER, PDLIM5, KRT13, DCN, DLD, RUFY2, NNMT, KYNU, TOX3, ADORA2B, TSPAN6, CEACAM5, MMD, SPON2

Down-regulated or lower (244):
ACKR3, ACLY, ACOT7, ADA2, ADIRF, ADO, AHNAK, ALOX15B, ANPEP, ANXA1, AOPEP, AP2M1, APLP2, AQP1, AQP3, AQP9, ARL4A, ASAP2, ATP1A2, ATP1B3, ATP8A1, ATRN, ATXN1, AUTS2, BBOX1,
BCAS1, BMP2, CCL18, CCL4, CCNA1, CCNB2, CD4, CD9, CDH2, CDKN1A, CFB, CHI3L1, CHL1, CHST2, CLC, CLU, COL7A1, CPM, CPS1, CREB3L2, CRTC3, CSGALNACT1, CSNK1A1, CSNK2B, CST3,
CTNNBL1, CTSV, DCXR, DDX10, DDX3Y, DIRAS2, DKC1, DKK3, DLX2, DNM1L, DNMBP, DOCK9, DSP, DYNLRB1, EIF1AY, ELF5, ENG, ENO1, EPHX1, ERAP2, ESF1, EXPH5, F8, FAM107A, FAM171A1,
FGF13, FGFR3, FMR1, FN1, FOLR1, FOSB, GAB2, GAD1, GGH, GLUL, GMPR, GNAS, GNG5, GPI, GPM6A, GRIA2, GRWD1, HAT1, HDGF, HLA-DQA1, HSD11B1, HSPB8, ID4, IFI30, IFI44L,
IFI6, IFITM1, IFRD2, IGFBP2, IGFBP5, IL17RB, IL1R1, ITGA5, ITPKB, ITPRID2, KANK1, KAT2B, KCND3, KDM5D, KIF5C, KLK11, KLK7, LAMA3, LAPTM4B, LEF1, LEPR, LGALS3, LGR5, LMNA, LPL,
LRIG1, LRRC8D, LRRN3, LYPD1, LYST, MAF, MAFB, MAMLD1, MATN2, MEIS1, MFAP3L, MICAL2, MT1E, MT1F, MT1G, MT1H, MT1HL1, MT1M, MT1X, MT2A, MTM1, MUC16, MXI1, MYH11, MYRIP,
NCAM1, NDP, NDRG1, NEFH, NFATC3, NOP56, NOTCH2, NOTCH3, NR1H2, NTRK2, ODC1, PBLD, PCK1, PCNA, PCP4, PDCD4, PDGFC, PDLIM4, PDZD2, PDZRN3, PER3, PFKP, PGC, PID1, PKP1,
PKP4, POLR2I, PPIG, PPP1R13B, PPP3CA, PRDX1, PRDX6, PRKCA, PTDSS1, PUF60, RALB, RBM34, RBP1, RBPJ, RELB, RHOBTB3, RNF167, RPS4Y1, S100A10, S100A11, SCAND1, SDC4, SECISBP2L, SERPINA1, SERPINA6,
SERPINI1, SFTPA2, SFTPB, SFTPD, SGMS1, SH3BP4, SIDT2, SIK3, SLC26A2, SLC36A1, SLC37A4, SLC39A8, SLC4A4, SLC6A1, SLC7A8, SNAP25, SNX11, SORL1, SP100, SPATS2L, SPOCK2, SPON1, SQOR, SST, STC1,
STC2, SV2C, TAC1, TAPBP, TARP, TECR, TGFBI, TNIP1, TPSAB1, TPSB2, TSPAN7, USP7, VIPR1, VWF, WBP1L, WIF1, WNT5A, ZEB2, ZIC1
